Organism: Homo sapiens
Source: Harmonizome dataset NIBR DRUG-seq U2OS MoA Box Gene Expression Profiles
Set type: drug perturbation
Association: gene-drug perturbation associations by differential expression of gene following drug perturbation
Measurement: gene expression by RNA-seq

Increased expression (14):
- DNAJA1 (DnaJ heat shock protein family (Hsp40) member A1)
- S100A2 (S100 calcium binding protein A2)
- UBA1 (ubiquitin like modifier activating enzyme 1)
- KRT81 (keratin 81)
- RPS15A (ribosomal protein S15a)
- SIVA1 (SIVA1 apoptosis inducing factor)
- THOC6 (THO complex subunit 6)
- COX8A (cytochrome c oxidase subunit 8A)
- CMTM3 (CKLF like MARVEL transmembrane domain containing 3)
- TBX2 (T-box transcription factor 2)
- RPL18A (ribosomal protein L18a)
- COX7C (cytochrome c oxidase subunit 7C)
- KRT75 (keratin 75)
- LGALS3BP (galectin 3 binding protein)

Decreased expression (6):
- NME1-NME2 (NME1-NME2 readthrough)
- HIF1A (hypoxia inducible factor 1 subunit alpha)
- ATIC (5-aminoimidazole-4-carboxamide ribonucleotide formyltransferase/IMP cyclohydrolase)
- RPL32 (ribosomal protein L32)
- DHRS2 (dehydrogenase/reductase 2)
- SNAPC1 (small nuclear RNA activating complex polypeptide 1)

Set: CA-56-VE74_0.1uM
Dose=0.1uM, Ciprofloxacin (Novartis, 2764)
Link: https://pubchem.ncbi.nlm.nih.gov/compound/2764
